Gene list: GSE96649 1 V 0 DEXAMETHASONE HUMAN
Species: Homo sapiens
Database: Enrichr library RummaGEO DrugPerturbations 2025
Study: GSE96649
Set type: genes differentially expressed after treatment with a drug or compound
Resource: https://rummageo.com/

Up-regulated or higher (644):
GDE1 CPM UBAP2 DHRS2 PAIP2B LIFR OAZ2 GGCX NXPH3 ATP6AP2 SPRING1 PADI2 CLCN4 SNN SBF1 MYORG PREX1 TOX4 ZDHHC11B TMCO1 DNAJB1 HCFC2 NFKBIA NPIPB3 EMC3
MFGE8 DNAH6 CNKSR3 TUBA3E PDE4DIP KIFC2 PSMD2 MLF2 CYFIP2 ARL3 PLPPR2 SREBF1 NKD2 OAT SNX1 MYO9A PHETA1 RNF13 ABTB3 FAM220A CLASP1 NPC1 NEFL DNAAF3 USP49
NRGN GTF2B FDXR CDC37 RNF114 PITPNA FOSL2 KLHL29 SUN3 AGTPBP1 DRAP1 GAPVD1 TPRG1L APLP2 RNF167 BIRC3 PEDS1 ADGRA2 TGM2 MT1F HLA-B TNFSF9 IGSF22 STXBP1 TAOK3
GCDH ILF2 HAND1 SUFU SLC25A44 PPM1G BCAS4 CEP19 WIPF2 RALGAPA2 AK1 VAMP1 TIMMDC1 TUFT1 MMP15 CCN2 ASCC2 RMDN3 IL1B CORO1A ATP1B2 MKNK2 SIPA1 UNC5B TBCD
DCBLD2 NLGN2 CHD4 SUPT5H SARAF ITM2C PTGES MIMS2 RARA CHML ATP6V1B2 MEAK7 INSIG1 SCNN1A BICDL1 VAT1 ELOVL4 PI4K2A PDHA1 MAP1LC3B C1D KDM5B PBXIP1 H1-0 SELENOP
NFE2L3 MSRB1 H2BC12 ZMIZ2 ALDOC SLC12A4 OCEL1 AP3D1 COL5A1 DUSP5 ZHX3 STUB1 CLEC11A SLC8B1 SETD3 SYT12 SHC1 HIP1R NATD1 SLC4A8 SBNO1 SLC9A1 PPTC7 DYNLL2 SLC25A39
SUOX TRAFD1 TRIM2 IFI30 NTAN1 TTC7A DOCK4 CTR9 VSIR EID3 MT1X CAVIN1 RHPN2 PSME2 SMAP2 PTEN FOXO4 SLC35D4 ABHD2 VCL PPA1 NFS1 ATG2A RMC1 RRP1B
HTRA2 ZNF778 RAB39B FGG NGFR TMEM50A NEDD4L HLA-A SLC16A12 MICU1 GNAI2 CYTH3 HMCN1 GDF11 CEP131 DRC10 SLC7A2 TBC1D2 GFPT2 CD59 TMC4 PCMT1 SAMD4B NCOA4 PKP2
PADI3 ITGA7 RHOB ATP6V1H ROGDI GSKIP FBXO3 FGD6 RNF10 EEIG1 GRB2 DUSP12 REPS1 SH2B3 CHKA CDH22 CLEC16A MYC CALCOCO2 B3GAT3 HDAC5 AKAP13 CETN2 CAPN5 NFASC
ATP6V1C1 MOGAT1 SORT1 LGALS1 MAST3 PLCD1 C1QL1 CORO2A EGFL7 WIF1 ABCC10 TPPP SOCS3 PRKCA ANKRD27 CDKN2D UGCG MEIS3 ACSL1 MAP3K9 UBE2H VPS53 ANKRD33B TTC1 SCML1
CALCOCO1 TFPI2 NABP1 SUSD3 FKBP5 JAK1 USP32 ENOX1 ACSL3 GUCY2C ATP2B4 SPNS2 TM2D2 RTF1 SEZ6L2 EPS8 FLVCR2 A4GALT ECHS1 UBXN1 TMEM63B PRR16 TRAPPC9 MUC3B MMD
SRP54 CGN SLC16A3 SLC38A1 PLAC1 STOM DPEP2 CITED2 MBNL2 ABLIM3 STAC2 TMEM255A MXD1 NOVA2 CEBPB NQO2 PHOSPHO1 DAAM1 APLP1 AMN1 OSER1 CDKL5 ATP2A3 ID1 IDH3A
DKK1 TUBB4A ITSN1 C1orf226 PLIN2 RPL26L1 GPR108 MMUT LDHD GJA3 RNF157 DNAI1 CTNNAL1 PROC CKB H2BC5 ASMTL ATG101 BMF SEC14L1 MAN1A1 CCM2L RIOK3 TSPYL2 SNAPC1
PLPP6 ADIPOR1 IFT57 PIK3R3 PPP1R37 PSMD13 CEP95 HABP4 EZR S100P C11orf96 MYT1 NR4A1 ARPC1A PLAG1 PER1 WDR47 RTN2 TXNDC17 ADARB1 EHD4 CYP4F22 CCDC34 IGF2R CEACAM20
AP1B1 USB1 MARCHF9 PPM1J HADHB SLC30A3 EPSTI1 EBNA1BP2 TBC1D20 SCGB1D1 ATAD1 IPO13 CDPF1 LAMB3 CYB5R1 DNAJC1 MYO1E PCCA NUDT11 FABP4 MAPRE3 MARK3 ZBTB5 MFSD1 ZSCAN23
GABARAPL2 PRKAR2B CPEB4 ZER1 TCAF2 DPM1 TDRKH EHBP1L1 FAM8A1 FRYL TRIM35 TSC22D2 COTL1 ALDH6A1 KIF5C PACSIN2 PTGES2 LATS2 ZFAND2B ESYT2 RNASEH2A MIPEP GTF2F2 ARHGAP9 H3-3B
YWHAG MOSPD1 NEBL RAB31 VTA1 PRKAR2A PARP16 CRABP2 TIMP2 FZD4 CHST7 REEP6 MAP2K1 ZMYND8 STC1 SCN4B GPR158 AVPI1 RTTN HDAC3 RAB7A EPAS1 ABTB2 TBC1D8 ATCAY
TENM1 LRFN3 AP3S1 GRN OS9 ADIPOR2 ZKSCAN5 PPARD FLYWCH2 PPM1D LPCAT3 KIDINS220 RASAL2 IFT56 SAMHD1 AP2A1 GPRC5A PIM2 TC2N MAPK8IP1 MXI1 TCP1 DHX34 PITRM1 LUZP1
DDIT4 GBP2 RTL9 KDM1B TANC2 GPX4 ZFP90 IPMK USP2 DEPDC7 ADAMTSL4 AGPAT1 ETFA CR1L KLLN GOLM2 NCOA3 RPL3L NID2 RASA4B MLF1 MARCHF2 NDUFB10 CCND2 PEG10
NDFIP2 TMEM14B KLF6 ADGRL1 ARL8B KCNH3 RNF103 SYT1 FTCD SLC6A15 GXYLT2 ADCY9 SLC22A5 SYP ABCA7 DAPK3 GTF2A2 PTPN1 SNAI1 CDC42BPB ZCCHC12 PIP5K1A RNF149 TOM1L2 FKBP1A
CAP1 ILRUN HAPLN3 ZFP36 BORCS5 SLC31A1 SPTBN4 NIPAL3 SLC25A51 EHD1 CLMN SIRAL2 PCP4L1 SYNJ1 CCND3 DPYSL5 MARK4 AGFG2 MAPT ZNF385A MAP2K3 AIF1L BCL6 XIRP1 L1CAM
PELI1 NDUFB3 NRIP3 RBM20 PCDH10 ULBP2 TIPARP APMAP SCPEP1 TES LDLR PXDN FRMD6 SAR1A TSPAN7 SLC2A3 CCNYL1 H2AC25 MYH10 KCNH2 CEMIP2 KCTD9 BSG EPN1 BCAM
H4C15 TNFRSF10B VDAC2 SLC38A12 ANGPTL4 NHERF1 UBLCP1 ATP6V1A PLA2G12A ETFBKMT SRXN1 MMAB H3-7 CKMT1B NPTN GDI1 BAIAP3 SLC7A3 PRKCG NXN EGR1 ARHGAP35 CHGB ST6GALNAC4 NOMO1
AREG TUBA1A KIF21B FBH1 CACNG7 CHMP5 ANKRD29 TJP3 OPTN ATP6V0A1 BNIP3L H1-2 ABCB9 EFNA3 GOLGA7 PLEKHB2 RNF24 PPM1K LTA4H GPRIN1 ANKRD13A ROPN1L METTL23 KLF9 ADISSP
KIF1A PIGV RCOR2 RASSF4 LIMA1 PPM1N SLC25A21 COL1A1 RIMS3 DAGLB TRAF4 IQCN PODXL2 ATP5F1B HOXA1 ANXA1 SPTAN1 SPAG9 ATP6V1D PLRG1 RMND5A RAB11FIP1 BCL2L12 TRIB1 RAB8B
TBC1D14 ERRFI1 JPT1 TAC4 MORN2 INPP5F PDK4 MAPRE2 KIF3B AP2S1 SSBP2 MLLT3 SERPINB9 KATNB1 FSCN1 CAV1 STAT3 ATP1A3 SNCA

Down-regulated or lower (994):
AARS2, ABCA12, ABCB10, ABCC2, ABCC3, ABCC4, ABCF2, ABCG2, ACBD5, ACOT2, ADAM9, ADCY1, ADCY5, ADCY6, ADCY7, ADCY8, ADD2, ADH5, ADSL, AFAP1L2, AGMAT, AGR2, AIFM2, AK4, AKAP8,
AKR1B10, AKR1C1, AKR1C2, ALDH18A1, ALDH1A1, ALDH3A1, ALDH3B1, ALDH5A1, ALG8, ALX1, ALYREF, AMIGO2, ANAPC7, ANG, ANKFY1, ANKRD10, ANKRD18A, ANKRD44, ANXA3, ANXA4, AP1G2, AP2B1, APBA2, APEX1, APPL2,
ARFGEF2, ARFGEF3, ARGLU1, ARHGAP11A, ARHGAP21, ARHGAP42, ARID1A, ARID1B, ARID2, ARL2BP, ARPIN-AP3S2, ARSD, ARSL, ASCC3, ATF5, ATIC, ATN1, ATP9A, ATP9B, ATXN10, AURKA, AURKB, AVEN, B3GNT9, B4GALNT1,
B4GALT4, BAG2, BAIAP2L2, BANF1, BAZ2B, BBX, BCAS1, BCL2L13, BCL2L2, BCOR, BEND7, BEX3, BHLHE40, BICC1, BICRAL, BID, BIRC5, BLTP3A, BMPR1A, BRD2, BRD3, BRD8, BTN2A1, BUB3, C1QTNF1,
C2orf72, C5, CA12, CACNA2D1, CAPN1, CAPN2, CAPZA1, CARD8, CASP2, CASP7, CC2D1A, CCDC102A, CCDC14, CCDC198, CCDC68, CCNA2, CCNB1, CCND1, CCNJL, CCNL2, CCT5, CD24, CD44, CD99L2, CDC25A,
CDC25B, CDC42EP1, CDC6, CDCA7, CDH17, CDK1, CDK2AP1, CDK5RAP2, CEACAM6, CEBPA, CELSR1, CENPK, CENPN, CENPV, CERS2, CFH, CHAF1B, CHD1L, CHD3, CHEK1, CHRAC1, CHST15, CIAPIN1, CIP2A, CIRBP,
CKAP4, CLCC1, CLIP1, CLSTN3, CMTM4, CMTR2, CNBP, CNNM1, CNTN1, CNTNAP3B, COCH, COIL, COL5A2, COMMD7, CP, CPLX2, CPNE8, CPSF2, CPSF6, CPSF7, CRTAP, CSDE1, CSE1L, CSGALNACT1, CSTF2,
CTBP1, CTDSPL, CTPS1, CTSS, CTSZ, CUEDC1, CUL1, CXXC1, CYFIP1, CYP24A1, CYP4F3, DAPK1, DCAF1, DCAF8, DDC, DDX1, DDX17, DDX20, DDX23, DDX5, DDX51, DDX54, DEGS1, DENND11, DENND1B,
DENND5B, DERA, DERL1, DERL2, DGCR8, DGKG, DHFR, DHRS3, DHRSX, DHX9, DIS3L, DKC1, DLG5, DMTN, DNA2, DNAJB12, DNAJC22, DNAJC5, DNAJC7, DNM1, DNMT1, DNMT3A, DNPH1, DOCK1, DOCK10,
DOCK5, DOCK7, DOLPP1, DPP3, DPY19L1, DROSHA, DSG2, DTD1, DTX3L, DUSP3, DUSP4, E2F1, E2F3, E2F7, EARS2, ECPAS, ECT2, EDAR, EDARADD, EDN1, EIF2B5, EIF2D, EIF4A2, EIF4G2, ELOVL6,
EMB, EMC1, EMP3, ENC1, ENOSF1, ENOX2, ENTPD5, EPB41L1, EPC1, EPDR1, EPS8L2, ERAP1, ERBB2, ESD, ETV4, ETV5, EVPL, EXOC4, EXOG, EYA4, FAM120A, FAM149A, FAM20C, FANCA, FANCD2,
FANCI, FBN1, FBXO17, FBXO4, FBXW4, FDPS, FEN1, FERMT1, FGB, FGL1, FIGNL1, FKBP4, FKBP9, FMN1, FN3K, FOXA1, FOXA2, FOXJ3, FOXM1, FOXRED2, FRAS1, FRMD4B, FST, FSTL1, FUBP1,
FUNDC1, FUS, FZD6, GABRA5, GABRB3, GALNT10, GALNT15, GBE1, GCFC2, GCNT3, GINS1, GINS2, GINS3, GNB1, GNE, GNG12, GNL3L, GOLGA1, GOLPH3L, GOSR1, GPCPD1, GPD2, GPR107, GPRIN3, GPX8,
GRAMD1B, GRWD1, GSDME, GSTO1, GTF2I, GTF3C6, GTSE1, H2AX, H2AZ1, H6PD, HAS3, HAVCR1, HCFC1, HDGF, HDGFL3, HEATR1, HEBP2, HERPUD1, HFE, HGD, HGSNAT, HINT1, HIP1, HIPK2, HJURP,
HLA-DMB, HMG20A, HMGB1, HMGB2, HMGB3, HMGN2, HMGXB4, HNF1A, HNRNPA2B1, HNRNPAB, HNRNPC, HNRNPDL, HNRNPH1, HNRNPK, HNRNPL, HNRNPUL1, HOXA10, HOXB3, HOXB6, HSBP1L1, HSD17B11, HSP90AB1, HSPA8, HSPA9, HSPE1,
HTR1D, HYLS1, IARS1, IER5L, IFNGR2, IFRD2, IGF2BP1, IGFBP3, IGSF3, IKBKB, IL1R1, ILF3, IMP4, INAVA, INHBB, INPPL1, INSL4, INTS14, IPO8, IPO9, IQCB1, IRAK1, IRF2, ITFG2, ITGB5,
ITPKB, IVNS1ABP, JADE2, JAG1, JHY, JPT2, KBTBD11, KBTBD7, KCNE4, KCNK5, KCTD15, KCTD3, KDM3B, KDM5D, KEAP1, KIAA1217, KIAA1549, KIF13A, KIF15, KIF22, KIF23, KIFC3, KIRREL1, KLHDC7A, KPNA2,
KPNB1, KRCC1, KRT80, KYNU, L3HYPDH, L3MBTL2, LAMB1, LARP1, LASP1, LGALS12, LHX8, LIF, LIMCH1, LIMD1, LMNB2, LNX1, LPAR1, LRIG3, LRP10, LRP12, LRP3, LRP5, LRP8, LRRC41, LRRC75B,
LRRC8D, LRRK2, LSM12, LSM14A, LSM3, LSM5, LYN, MACROH2A1, MACROH2A2, MAFG, MALL, MALT1, MANEA, MANSC1, MAP2K4, MAP2K6, MAP3K20, MAP3K8, MAP7, MAPK12, MARVELD2, MATN2, MBD4, MCM3, MCM3AP,
MCM4, MCM6, MCM7, MDK, MECP2, MED24, MELK, METAP1D, METTL17, MGAM, MGAT4B, MGLL, MGME1, MGST1, MID1IP1, MISP, MKI67, MKKS, MLH3, MLKL, MLLT6, MLPH, MMAB, MMP24, MMP7,
MND1, MORF4L2, MOV10, MPDU1, MRAP2, MRPL3, MRPL36, MRPL46, MRPL50, MRPL9, MRPS15, MRPS16, MRPS27, MRTO4, MSH6, MSI2, MSL1, MTA1, MTA3, MTCL1, MTCL2, MTHFD1, MTHFD2, MTMR1, MTMR11,
MUC13, MUC16, MUC5AC, MUSK, MYD88, MYO19, MYO5C, MYOF, MYRF, NAA25, NACC2, NAE1, NASP, NCAPG, NCAPH, NCBP3, NCK2, NCKAP1, NCOA6, NCS1, NCSTN, NDC1, NDST1, NDUFA9, NDUFB2,
NDUFS4, NDUFS6, NEIL3, NEMP2, NF1, NFATC2, NFATC2IP, NFKB1, NGRN, NHERF2, NHSL3, NIPAL2, NIPSNAP2, NIT2, NLGN4Y, NME6, NNT, NOP56, NPAS2, NPEPL1, NPR1, NPY2R, NQO1, NR0B1, NR2C2,
NRP1, NRP2, NSD1, NSD2, NSMAF, NSMCE4A, NT5C2, NT5E, NTN4, NUCKS1, NUP107, NUP205, OAS3, OBSL1, OCLN, OPA3, OPHN1, OSBPL5, OSGIN1, OSTC, P2RY6, P4HTM, PANK4, PARD3, PARP14,
PARP2, PARP4, PARP9, PARVA, PARVB, PATJ, PATZ1, PBDC1, PBX2, PCBD2, PCBP1, PCDHAC2, PCED1B, PCIF1, PCNA, PCNT, PCNX1, PCOLCE2, PCSK6, PCSK9, PDCD2, PDE10A, PDE1C, PDE3A, PDE4B,
PDE8A, PDE8B, PDGFD, PDHB, PDIA4, PDIA6, PDXDC1, PDZK1, PER2, PGAP4, PGGT1B, PGM1, PHF10, PHF2, PHGDH, PIF1, PIGB, PIGW, PIR, PKDCC, PLA2R1, PLAU, PLCE1, PLCH1, PLCXD3,
PLG, PLK4, PLS3, PLXNB1, PMEPA1, POGK, POGLUT3, POLA2, POLE, POLE3, POLR2M, POMK, PON2, PPCS, PPIF, PPP1R8, PRC1, PRDM11, PRDX3, PRG2, PRICKLE2, PRIM1, PRKAR1A, PRKAR1B, PRMT7,
PRNP, PRR12, PRR15, PRRC2B, PRSS23, PRTFDC1, PSAT1, PSMA1, PSMB10, PSMB8, PSMC3IP, PSMD11, PSMD14, PSPH, PTBP1, PTDSS1, PTGFRN, PTGR3, PTPN9, PTPRJ, PTPRM, PXDN, PYCR2, QPCT, QSOX2,
RAB15, RAB27B, RAB43, RABL3, RAD51AP1, RAN, RANBP1, RASEF, RASSF10, RAVER2, RBBP4, RBM19, RBM23, RBM3, RBM39, RBMX, RBPMS, RCC2, RCN1, REEP5, REPIN1, RFC3, RFC4, RFWD3, RHNO1,
RHOBTB1, RIN2, RIPK2, RMI2, RNASE12, RNASE4, RNASEH1, RND1, RNPEPL1, RPL39L, RPRD2, RPS6KA4, RRM1, RSRC2, RUSC2, S100A10, SACK1D, SACK1H, SAMD11, SBK2, SCARA3, SCARA5, SCD5, SCRN1, SDC1,
SEC14L4, SEC23A, SEL1L3, SEMA3A, SEMA3B, SEMA4G, SENP1, SEPHS1, SEPTIN8, SERPINH1, SETBP1, SETD7, SF3B3, SFXN1, SFXN4, SFXN5, SGCB, SGK3, SGPL1, SH2D4A, SHANK2, SHLD1, SHLD2, SHMT1, SIPA1L3,
SIRPA, SKA3, SLC12A2, SLC12A7, SLC16A4, SLC18B1, SLC22A3, SLC23A1, SLC38A1, SLC39A8, SLC3A2, SLC7A1, SLC7A5, SLCO1B3, SLFN11, SLFN13, SMAD6, SMARCA1, SMARCE1, SMC1A, SMIM44, SMYD5, SNRNP40, SNRPD2, SNRPE,
SNTB1, SNX5, SOAT2, SORBS3, SP100, SP3, SPACA6, SPAG5, SPATS2L, SPC25, SPCS2, SPDL1, SPRY2, SPTLC3, SRC, SRP68, SRP72, SRSF1, SRSF2, SRSF3, SRSF5, SRSF6, SRSF7, SRSF8, SSBP1,
STAT5B, STAT6, STEAP1, STEAP2, STEAP3, STK32B, STK39, STRADB, SUMO2, SUSD1, SUV39H1, SVIL, SYCP2, SYNM, SYT17, TACO1, TACR1, TAF1, TAPBP, TAPT1, TARDBP, TARS1, TAX1BP3, TBC1D5, TBL1X,
TBX18, TCEAL1, TCF12, TDP1, TET1, TFDP1, TFPI, TFRC, TGFB2, THBS1, THSD7A, TIMCC, TIMELESS, TJP2, TLCD3A, TLK2, TM4SF1, TM4SF18, TM4SF4, TM9SF4, TMBIM4, TMEM144, TMEM156, TMEM184A, TMEM192,
TMEM250, TMEM268, TMEM62, TMEM97, TMEM98, TMPO, TMTC4, TNFRSF12A, TNFSF12, TNS3, TOE1, TOM1L1, TONSL, TOP2A, TOPBP1, TOR1A, TOR4A, TOX3, TP53, TP53I11, TPM1, TPM2, TPM4, TRA2A, TRA2B,
TRAF3, TRAPPC13, TRIM16, TRIM24, TRIM44, TRIM47, TRIM5, TRIM56, TRIM65, TRIML2, TRIOBP, TRIP12, TRMT2B, TRRAP, TSR2, TTC27, TUB, TUBB, TUBB6, TUBGCP5, TUG1, TXN2, TXNDC15, TXNDC5, TYMS,
TYSND1, TYW3, UBE2C, UBE2J1, UBE2Z, UBTF, UCK2, UFC1, UGDH, UHRF1, UMPS, UNG, UNK, UNKL, UPK1B, USF1, USF2, USP13, USP18, UTP20, VANGL1, VEGFA, VIM, VOPP1, VPS35L,
VPS36, VPS50, VRK2, VSIG10, WARS2, WDFY3, WDHD1, WDR1, WDR76, WEE1, WLS, WNK2, WSB2, XBP1, XPO7, XPOT, XRCC5, YIPF6, YWHAE, ZBED1, ZBED5, ZBED6, ZC3H7B, ZC3H8, ZC3HAV1,
ZC3HAV1L, ZCCHC3, ZFP36L1, ZFR, ZFX, ZMYND11, ZNF140, ZNF232, ZNF24, ZNF300, ZNF512B, ZNF532, ZNF587, ZNF618, ZNF644, ZNF689, ZNF710, ZWINT, ZXDA
